Organism: Homo sapiens
Source: BioGRID ORCS
Library: Human CRISPR Library v.1.1 (CRISPRn, knockout, Cas9)
Format: Pool, negative selection
Genes scored: 17995
Analysis: BAGEL
Hit criterion: Score.1 (Bayes Factor) > 0.0
Study: Behan FM (2019), PMID 30971826

Hits (1623):
QARS1, RPL32, TCP1, TMA7, LSM3, SNRNP27, SNRPB, GRB2, PSMC3, PSMC5, ATP6V1B2, MED11, PRPF4, GINS2, NOP56, RPLP2, HMGCS1, TUBG1, INTS9, CTDP1, MED14, CCT3, GTF2E2, POLR1F, SNRNP35,
LTO1, ABCE1, TXNL4B, PSMA1, CRNKL1, PHB2, POLD1, PPWD1, DPAGT1, VCP, DHDDS, XRCC6, PCNA, KIF23, EIF3A, BIRC6, XAB2, HNRNPK, GPN2, RTF2, POLR2D, EEF1A1, RPL11, EIF2B3, PRPF31,
COPB1, CENPM, PRELID3B, WDR1, SPC24, NPIPA5, UFD1, NOP58, YRDC, TONSL, NAA50, WDR43, VPS28, VPS25, UBL5, UBE2I, UBA52, THOC2, SUPT6H, SRSF7, SRSF3, SRSF1, SRP54, SRP19, SPC25,
SOX2, SNRPG, SNRPF, SNRPE, SNRPD3, SNRPD1, SNRPB2, SNRPA1, SMU1, SF3B5, SF3B3, SF3B6, SF3A3, SF1, SARS1, RUVBL2, RRM1, RPS8, RPS7, RPS4X, RPS28, RPS23, RPS21, RPS20, RPS19,
RPS18, RPS15, RPS14, RPS11, RPL5, RPL37A, RPL34, RPL30, RPL27A, RPL26, RPL23, RPL21, RPL18A, RPL15, RPL13, RPA3, RGPD6, RBX1, RAN, RAD51, PUF60, PSMD6, PSMB6, PSMB3, PSMA6,
PSMA5, PSMA3, PSMA2, PRPF38A, PRELID1, POLR3A, POLR2L, POLR2K, POLR2B, POLR2A, PLK1, PKMYT1, PHF5A, NUTF2, NSF, SNU13, MFAP1, MED6, MAT2A, LSM2, LCE1E, KPNB1, KIF11, ISCU, HSPA8,
H2BC15, H2BC7, H2BC3, GPX4, FAU, FAM86B1, ERH, EIF4A3, EIF2B2, EIF1AX, DTL, DARS1, CSE1L, COPS5, CNOT3, CDK1, CDC7, CDC27, CCT6A, CCNK, BCL2L2-PABPN1, BANF1, AURKB, ATP6V1A, ATP6V0D1,
ATP6V0C, ANAPC10, PPP1R15B, GPN1, TRAPPC3, SRSF2, INTS11, ANAPC1, CIAO3, RPSA, GTF2E1, RSL24D1, LUC7L3, ARMC7, KIN, IGF1R, ACTR10, NCBP1, SLC35B1, DAD1, NUP85, PAFAH1B1, POLR2G, EIF3B, ESPL1,
LSM5, TOP2A, POLR2C, COPB2, YJU2, CDT1, NCBP2, RBMX, WDR33, TICRR, PRPF19, CHMP6, IMP3, EIF3D, PPIL2, HMGCR, SACM1L, RBM17, GINS4, WEE1, TUBGCP4, BIRC5, RPL8, TRAPPC8, AQR,
RPL36, KARS1, CCT8, ANKLE2, TUT1, PSMC4, COPS2, NFE2L2, NARS1, RPL3, GTPBP4, PSMB2, MAD2L1, CPSF3, RPS3, RANGAP1, YARS1, EFTUD2, WDHD1, SNW1, ECD, GINS1, RPL19, BCAS2, TTC27,
CDC45, U2AF1, DDX47, SART3, ALG11, COPS4, RACK1, MCM7, RAB7A, RPL10A, NIFK, CTR9, RPA2, DDX20, PSMC6, ACTL6A, PSMC2, RPA1, CDC16, CKAP5, CHMP2A, HSPA9, CDC6, CENPW, UBTF,
RPL7, CDK9, PMPCB, HEATR1, DNM1L, POLR2F, SNRNP200, RPL24, RPL7A, PPP4C, NEDD8, CMPK1, ORC6, PFDN6, RRN3, WDR3, CENPK, GRPEL1, PRPF38B, CENPN, PRPF8, RPS12, BRF2, VMA22, POLA2,
PHAX, HAUS3, NUP160, MED4, POLE, DNAJC9, IGBP1, PHB1, LSM7, YBX1, SRP68, DDB1, RPL12, GTF2B, WDR77, DYNC1I2, RPLP0, RPS5, EEF2, SAP30BP, STX18, ATP5PB, CLP1, PSMB5, CCNA2,
UBR4, TPX2, RPL17, ATP6V1E1, SUPT16H, DHX9, SMG5, MED17, ARCN1, ANAPC4, EIF2S3, EIF3CL, PSMC1, SEC13, MED31, BUD31, TRAPPC1, SNAPC4, LSM4, RGPD2, ALG1, SPDL1, ATP6AP1, NAPA, MDN1,
POLR2H, CHEK1, NDUFC2-KCTD14, GEMIN5, BUB3, TANGO6, DMAP1, MCM3AP, SMARCB1, EIF2B5, EXOSC9, SSU72, PPIA, ATP5F1A, DDX3X, SF3B2, RPS27A, ATP6V0E1, RNF20, NUP133, ATP6V1F, NRDE2, COPZ1, NIP7, TOPBP1,
HAUS4, RPAP1, MCM6, PSMB1, EIF2B4, RPL31, RPL6, RRM2, MED28, SFPQ, MCM5, NPLOC4, FARSB, CENATAC, SUPV3L1, NSL1, TBCA, SDE2, PSMA7, RBBP5, POLR2E, TUBGCP5, EIF3I, DHX15, ALG1L1P,
TARDBP, GBF1, WDR70, CDC23, MAK16, SMC3, LARS1, NKAP, MED22, ERCC3, ATR, KAT8, INTS8, SNRNP25, PDPK1, PRPF40A, VIRMA, TIMM13, CSNK2B, PSMB7, TRAPPC11, DUT, NUDT21, RPS13, DNM2,
EIF6, DDX56, ELOB, RINT1, TUBB, RPLP1, SMC1A, USP39, COPA, POLR3B, SCFD1, TPR, ELL, PPP1R12A, CDC5L, CDC123, DDOST, UBE2L3, PREB, PLRG1, CTCF, WDR75, MCM2, SNRPD2, RABGGTA,
RAE1, NRF1, MTBP, PDCD7, CARS1, PSMD3, RPL18, COPE, PTPN11, PSTK, CFAP298, RPS24, SGO1, RPL27, SIN3A, GPS1, ZNHIT2, USPL1, SF3A2, INTS4, DDX54, CDC20, ATP6V0B, RHEB, RPL38,
RPN1, ATP1A1, EIF4E, RPS15A, NAA38, TXNL4A, RPAP2, PGAM4, TARS1, NEDD1, POP5, PPP1R11, EXOSC6, NUP93, NUF2, PNPT1, NRBP1, XRCC5, NSMCE2, SEPHS2, DONSON, ALYREF, RPL14, RPS9, PSMD14,
PPP1CB, FBXO5, H2BC13, MVK, SRBD1, HAUS1, SDAD1, MTPAP, SPOUT1, CPSF2, RFC4, VARS1, SMC5, SMG6, COPS6, POLR1B, ATP6V1C1, MED30, POLE2, SF3A1, 729574, RPF2, ARIH1, CCT7, MRPL34,
SNF8, NSA2, HAUS7, DDX10, ATP6AP2, AARS1, CDK11A, EIF3F, UBA1, TIMM23, SNAPC2, UTP15, RPL36A, GTF2A1, SNAPC3, THOC3, NUS1, VMA12, TUBGCP2, IPO11, GMPPB, PPP1R8, HCFC1, UTP4, TRAPPC2,
TRIAP1, SYMPK, CDC73, RABGGTB, GEMIN8, RPL4, PFDN2, CLNS1A, PSMD11, CIAO2B, COPG1, RPL23A, RIOK2, SMC6, SLU7, H2BC9, EIF2S2, RSL1D1, DDX39B, HAUS6, GOLT1B, COPS8, RPL37, RNF113A, SBNO1,
PCID2, SEC61G, AFG3L2, CUL3, ISY1, DDX59, TAF10, H2AB1, POMP, H2BC4, DHX8, FARSA, THOC5, METAP2, EIF2S1, TIMELESS, SS18L2, INTS2, NOL10, CHAF1B, POLR3F, CDCA5, RPL35, DCTN6, MTREX,
SNAPC1, WDR25, CENPA, URI1, LCE1A, POLR2I, SRCAP, PES1, MYC, UBE2C, MED18, TBL3, SNUPN, MIS12, TRAPPC5, EXOSC3, RAD21, NUP88, ATP5MG, DDX42, TUBGCP6, ETF1, MTOR, CCT2, LGALS9,
PSMA4, RNGTT, WDR82, FCF1, ATP6V1D, DHX16, UROD, AP2M1, DIMT1, NAPG, CWC22, TMEM258, MCM3, PTP4A1, DDX18, GGTLC2, WARS1, RIOK1, HSPE1, CRLS1, POLA1, GTF2A2, NUP155, TSR2, PRAMEF6,
GNL3, RARS1, NVL, SKA1, INTS7, PCBP2, DYNC1H1, ALG14, EIF3E, POLD3, TRMT112, YKT6, UBE2N, DGCR8, ZPR1, RNF4, TIMM44, NUDT4, RPL13A, HAUS2, PSMD13, MZT1, PRR13, BRF1, EIF3G,
PMPCA, SSX1, LSM6, RPL7L1, ATP6V1G1, MRPL45, GSPT1, PWP2, YAE1, PSMD2, CSNK1A1, H2AC16, MED21, UTP25, CPSF6, SNAP23, SMC4, VCY, BUD23, UPF1, PSMD7, ZBTB11, AKIRIN2, BANP, DHX37,
TUBGCP3, MEPCE, NOP16, RBM25, RPS2, PYROXD1, PSMD1, RPS16, RNPC3, NAA10, PDRG1, TFIP11, TUBA1C, WDR12, SYF2, XPNPEP3, POLR3E, ACTR2, BRD4, UPF2, H2AC14, ANAPC5, SMARCE1, GUK1, ATP5F1D,
KRAS, KANSL2, RFC5, NOL6, CCT5, ASH2L, KCMF1, COG3, GARS1, UTP20, TUBA1B, MED27, EP300, ELOC, RPS6, H2BC6, MAD2L2, DBF4, ZBTB17, YPEL5, CDK7, SNRNP70, RPF1, ANAPC2, GTF2F2,
ELP3, PABPN1, NFYB, PPAN, METAP1, PSG2, BTAF1, U2AF2, LCE1F, SAP18, PSMB4, RRS1, RNF103-CHMP3, WDR46, RBM18, TRRAP, DSN1, CAPZB, TERF1, EIF1AD, THOC1, SMNDC1, KRTAP4-2, RBM14, EIF1,
SF3B4, ORC1, TSG101, SYS1, SENP6, HEATR3, PNN, DDX41, RHOQ, ZNF335, PNO1, DNAJB6, EIF5A, CACTIN, UXT, STRAP, CSDE1, RFC3, TP53RK, MRTO4, TRNT1, VHL, NOM1, SETD1A, H2AC15,
UTP6, EIF3M, TBC1D3F, TMA16, TGS1, INTS1, DDX11, SRRT, PPP2R1A, LTV1, MIS18BP1, IRS2, RBMXL1, CHMP3, SLC7A6OS, FTSJ3, NDC80, TRAPPC13, ATP6V1H, KRTAP5-6, HARS1, UQCRFS1, MED29, PRPF6, YEATS4,
PRMT1, NUBP1, POLR2M, DDX23, THOC7, SLC35A1, ISG20L2, NOL7, LIMS4, HDAC3, WBP11, VPS18, ISCA1, ATP2A2, MRPL17, ARL2, GGPS1, CHCHD4, FURIN, CDC37, TINF2, SKIC8, WDR5, RRP12, KRTAP4-11,
ACTR8, RBM22, SSRP1, NUP107, SKA2, PISD, PRC1, RCL1, MMS22L, ACTR3, WDR36, UBA2, ANAPC11, HUWE1, POLR1C, HJURP, PIK3CA, INTS3, DTYMK, AHCTF1, NDUFB9, NOMO1, UBAP1, GINS3, UTP11,
SRRM1, UBE2M, BAP1, ENY2, ATP5PO, NPAT, ZC3H18, YWHAE, CENPE, PCBP1, H2BC11, SLC39A7, HAUS5, PABPC1, COG4, PSMG3, RFT1, POLR3K, FIP1L1, H2AC17, PPP1R7, EXOSC7, RRP1, BUD13, U2SURP,
ELP5, ARPC4, UBB, KRTAP9-4, RRP9, YY1, SEM1, COG1, GOSR2, DPY30, APIP, RPS29, CMC1, PSMG4, DYNLRB1, MRPS21, NMT1, MARS1, UBA6, EIF2B1, RPS25, NOP14, ZBTB35, MAGOHB, RPP38,
GNL2, NLE1, ELP1, CDC42, ARID2, RBBP6, TAF2, EIF5AL1, AK6, CSTF3, CDC26, RCC1, MRPL49, PMF1, RALBP1, SPCS3, CENPT, IFITM3, LSM11, NUP54, MASTL, GAK, NIPBL, ABT1, LUC7L2,
EXOSC2, PRPF3, HNRNPH1, MRPL47, ZNF407, MED7, RAD17, MAU2, NUP62, FBXW11, UBE2V1, EPRS1, MCL1, CHAF1A, RFC2, CHERP, RRP7A, SART1, GTF2H2C, ARPC1A, CRCP, ZNG1C, STAG2, SOD1, XRCC2,
ZNF486, CSTA, RPL22, INO80B, EXOSC4, HSF1, CHMP4B, EBNA1BP2, PPIL4, VPS37A, PMF1-BGLAP, MED9, MRPS14, MCM4, DROSHA, COX19, HNRNPC, EXOSC8, PSMG2, HGS, DDX46, GFM1, NAT10, POLD2, POLR1A,
DDX21, RAMAC, DCTN2, HNRNPM, AAMP, ELAC2, H2AC6, POTEM, ESF1, RNF40, ALG2, GEMIN4, H2BC8, NMD3, RBM8A, PAM16, NBAS, VMP1, GTF2F1, MRPS34, PCF11, INCENP, GEMIN7, TAF7, TOMM22,
PFDN5, PIGY, INTS5, PRMT5, DPH3, NFRKB, ZNG1A, TADA2B, CENPL, MAX, IMP4, ATP5F1B, KIF4A, GGTLC1, DUXA, HNRNPL, GTF2IRD2B, LARP1, METTL14, CYCS, POM121C, ACTR3C, BRIX1, MOB4, PDCD11,
TMEM167A, NFYC, C9orf85, HSPA5, GOLGA6A, NOP10, TTK, SLBP, AGAP6, FSAF1, ZNF492, EIF3C, CTU1, SYVN1, KLRC4, TRPM7, AURKA, RPP14, SLC25A3, CIAO1, CEP290, ZMAT5, ADAR, IK, COX7B,
CLSPN, MED12, NDUFB7, ARPC2, ANLN, KANSL1, THAP5, TRAPPC2L, MRPL43, RACGAP1, MPHOSPH10, TNPO3, DHFR, PRIM1, NUP35, PAXBP1, CRCT1, SPDYE1, YME1L1, TIPRL, PRP4K, PDAP1, AP1S2, GTF3C2, ELP4,
ZNF730, SNRPC, TTC1, FTH1, SSX4, HUS1, KIF20A, ASCC3, USP36, ARFRP1, DKC1, NELFCD, BMS1, MRPS28, NAE1, NUP214, MRPL35, RTRAF, DNAJC17, EGR2, KAT5, HYPK, NUP43, PDSS1, TRMT10C,
IARS2, MCRS1, RBM39, CCDC59, DDX52, MRPS22, CPSF1, EEF1B2, PGGT1B, NCAPG2, EWSR1, INO80, NAA15, EXOC3, DDX49, UQCRC2, POLR3H, RPTOR, LAMTOR3, HNRNPU, XPO1, BET1, EAF1, ATP5ME, ATP5MGL,
DHX38, VDAC2, BTBD7, COPS3, COX11, EPCAM, TPT1, MRPS26, DCTN5, ESS2, CTAGE9, FAR2, YTHDC1, FECH, ZCCHC9, NPHP3, AKR1B15, ARHGAP11A, ANKMY2, WNK1, H2BC5, BTF3, MT1B, SKP2, CDCA8,
INTS6, PWP1, DCTN3, NRDC, LAS1L, DHX36, GNB4, RPS10, POLR3C, THPO, PPIAL4G, SEPSECS, POP1, BCAP29, KRTAP5-8, TP63, TAF13, CCDC174, RNASEK, PAK1IP1, KRTAP21-1, IMMT, MATR3, RFC1, ERCC2,
POLRMT, RBM43, TRIP12, PTTG1, PLA2G10, RAP1B, MED10, UQCRB, TTI1, CFL1, SBDS, CRIPTO, ZNF320, KANSL3, GMNN, H2AJ, MRPL42, VMA21, PRAC1, DDX24, EIF4G2, SDHC, DDX55, MCM10, USP8,
NCAPH, CENPI, KMT2B, NOC2L, TIPIN, FDX2, NSMCE3, ACTR6, GET3, SRSF10, ATAD5, CEACAM8, NDUFB6, FMC1-LUC7L2, POP4, KRTAP12-4, NUP98, NUMA1, H3C13, OTOP1, ALG10B, ZNF830, SRP9, TSEN2, DR1,
BACC1, VPS52, BOP1, LSM14A, RPL35A, ISY1-RAB43, MIX23, SUDS3, PRPF18, MED8, LLPH, SNRNP48, AP2S1, TOMM40, RBMX2, PCYT1A, KIF18A, ELP2, CHMP5, SEH1L, DBR1, GTF2IRD2, GMPS, WDR26, NDUFS5,
CKS2, DAP3, ABCB7, LGI1, AVPR1A, EIF4A1, PTMS, KRTAP5-7, RPE, VBP1, RCN2, H3-4, NGDN, SVBP, ATP5F1C, NDUFA11, SPMIP10, DICER1, TAF6, TSR1, SEC61A1, DHFR2, PRDX3, BUB1B, ICE2,
NSMCE4A, SIGLEC11, DNAJC11, LIN52, TOP1, NELFA, UBE2D3, PYURF, MRPL23, SSX2, LETM1, ATP5PD, RAP1A, TADA3, HEPN1, GLMN, ZNF273, EIF5, UCHL5, DHX30, SMC2, CTNNBL1, DNAAF10, SFSWAP, SOFU1,
NUP153, SUPT5H, ERCC6-PGBD3, SRPRA, SAE1, SKA3, SAMM50, KCNJ9, TELO2, WBP1, H4C11, NDUFB3, MSTO1, TYRO3, SRP14, NASP, CCNH, PGAM1, BCLAF1, HINFP, CDCA2, FKBP1A, KRR1, NDUFB8, VCX2,
LY75-CD302, CSNK2A1, COMMD3, PRDM10, GEMIN6, SON, ZC3H3, CAMLG, PARP11, ACTG1, ZNF207, BCCIP, TMEM242, VPS16, GPN3, PPP1R2, ACIN1, HIGD1A, VPS13D, CAB39, NOPCHAP1, PRDX2, ZNF705G, SUGT1, TBC1D10C,
WDR7, BCS1L, DNAJA1, LDLR, NOB1, SOS1, MRPL18, MYSM1, ZNF85, MRPS33, ELAVL1, MRPL53, DSCR4, DEFB103A, MAGOH, MRPS2, CD3D, GPALPP1, CCR4, ATRIP, SSX5, SEC16A, COX10, MRPL48, TAF1,
AKTIP, DRD5, MYRF, CCAR1, MRPL57, CCNL1, DAP, LIMS3, PQBP1, POTEJ, MRPL46, YIPF5, MED24, ARPP19, QRSL1, ILF2, RMP24, CHST8, MBD3L3, RNMT, MRPL27, TIAL1, NOL9, EIF3H, ST3GAL1,
CTU2, NUP205, XAGE3, RMP64, MT1E, MRPL41, SLC25A5, OSGEP, DNAJB9, PPAN-P2RY11, ETFRF1, PSMD8, ATXN10, BAMBI, DNAJA3, BOLA3, SCARF1, SPTLC2, SEC63, COX17, OXA1L, SUMO2, RNF207, PTCD3, EXOC1,
SSB, DEXI, DLST, POTEI, MRPL32, UBAP2L, CELSR2, NOLC1, UBE2NL, IARS1, EIF1AY, TAF5, MRPL30, PTK7, UQCR11, VARS2, DDX5, CT83, NOTCH2NLA, ADAT3, TRIM28, H3C1, RNPS1, MED26, ATP6V0D2,
PDE6H, XPO5, SRP72, ARHGAP8, NANP, DEPP1, MED1, ACSL3, WARS2, ZNF559, ICE1, RPAP3, NISCH, RPE65, NDUFS1, SPIC, IDI1, PZP, NDC1, CWF19L2, DEFB129, COX7A2, LONP1, NOTUM, GOT2,
PRKCA, PPA1, PCBD2, AFG2B, MED16, EXOC2, C8orf44, EEF2KMT, LIN9, TMEM183A, DET1, RBM19, LCE5A, NDUFA8, MRPL9, ZNF727, MRPL50, COX7C, UQCRC1, MRPL37, MRPS25, MIS18A, SLC30A9, TRAPPC4, CTAG1B,
AATF, NDUFB10, COA3, TPRKB, MT1A, METTL16, AIFM1, OTUD5, SACK1D, TBCD, ALPK3, C2orf78, DPF2, ERVW-1, SAMD4B, SDHD, CRKL, PFDN1, HMGA1, TM2D2, MCIDAS, CEP295, PTPN23, RICTOR, KIAA2013,
COG8, SAMD9L, XRCC3, HSP90AA1, POLR1D, PSG5, ATAD1, ZNF404, THUMPD2, EMSY, CCNB2, UBA3, ATP5MF, CENPO, CD177, SELENOW, OIP5, LIAS, MARS2, ZNF69, MLST8, POLR1H, NCAPG, ZNF217, UBR5,
PLAC1, USP37, ARL6IP6, PAPOLA, RSPH9, LELP1, TRMT11, G3BP1, IPO13, MIB1, SFTA2, SMG7, MRE11, CIAPIN1, SLC9B1, PSMD12, INHBE, PRKAR1A, AMD1, LMO7DN, GLRX2, ARAP2, CCDC93, HMSD, COX6B1,
TAF1A, TEX19, UTP18, FAM32A, RASA4, COX20, INTS12, CHAC2, ESCO2, TUBG2, TIMM8A, STAM2, RIC1, PPP1CA, TBPL2, GPKOW, SMARCD2, KISS1, ISCA2, AMER3, LCE2D, TSTD2, PITPNB

Screen: Cell-essential genes in LB771-HNC
Genes with a Scaled Bayesian Factor (BF) greater than 0 were identified as fitness genes (hits) for this cell line in this CRISPR screen. The modified BAGEL analysis computed gene-level BFs by the sgRNAs by averaging them instead of summing them. A 5% FDR threshold was used.
Cells: LB771-HNC (Head and Neck Squamous Cell Carcinoma Cell Line)
Setup: Timecourse, 14 Days
Phenotype: cell proliferation
